Organism: Homo sapiens
Source: Enrichr library LINCS L1000 Chem Pert
Set type: genes differentially expressed after treatment with a drug or compound
Resource: https://clue.io/

Up-regulated or higher (58):
PPP6R1 CCDC144A HIC2 KCTD14 KCNAB1 NUBP2 HNRNPH2 NUP188 C1QB HDAC6 CEBPD NBR1 ITIH3 MEIS3P1 SMARCA4 UGT8 CA4 FERMT2 AHCYL2 NPR2 AKAP10 KIT NOS3 VPS26C IGF1R
HNRNPH3 CTSB AKR1C3 APOE GOLGA1 ETAA1 PLS1 AGRN CEP85 DENR ARHGAP22 NPAS1 ATF1 SNHG20 INO80B SRCAP ME2 PPP2R5D KERA ADH5 PIN1P1 LDHC ATP1A1 OSBPL7 ATP6V0A1
NEU2 CLEC4A ARHGAP19 PMPCA LGR5 PIP4K2A BIN3-IT1 IPO9

Down-regulated or lower (32):
TPM1, EED, TPD52L2, STAT5B, FGF2, HCG4, TSPAN4, GUCY1A2, ALDH9A1, APOC4, DDX19A, CLEC1B, ALDOA, BCL6, RBM15B, UBE3B, TIMM17B, PRR15L, TERF2IP, CCDC81, CNOT4, RAB27A, COASY, ARF1, AMH,
EGFL6, FBN1, ADAM5, BRCA2, DDOST, GGTLC2, CASP3

Set: CPC019 PC3 24H-BRD-K46373671-10.0
